CPC006 HCT116 6H-valdecoxib-177.6
Homo sapiens, Enrichr library LINCS L1000 Chem Pert

Set type: genes differentially expressed after treatment with a drug or compound
Resource: https://clue.io/

Up-regulated or higher (131):
AAGAB, ADH5, AFF1, AK2, ALG8, AMACR, AMPD3, ANGEL2, APBA3, APEH, APOC4, APOE, APOF, APOOL, ARHGAP35, ASGR2, ASRGL1, ATP6V0A1, ATRX, BCAT2, BCLAF1, BHLHE40, BRCA2, BTF3P11, C2CD5,
CAD, CALCRL, CAMSAP2, CAPN10, CAV2, CBLL1, CCDC144A, CCDC85B, CCKBR, CD164, CD33, CD80, CDHR1, CEP76, CMAS, COQ8A, CRTC3, CRY2, CRYGB, CTSS, CTSZ, CYP2A7, CYP2W1, DAPK1, DBT,
DIAPH1, DKFZP434A062, DNMT3L, DOCK5, DYNC1LI2, ELK1, EMCN, EPOR, EPS8, ERLIN1, ETAA1, FAM135A, FBXL12, FBXO11, FBXO9, FTSJ1, GALK1, GRID2, GRM1, H2BC8, HACL2, HMGA2, HSD17B11, IPPK, ITGA4,
JUN, KBTBD11, KIF5C, KLHL27, LAMP2, MAP2K5, MAPKBP1, MNAT1, MYC, NAV2, NPBWR2, NPRL3, NR2F6, NR3C1, NUSAP1, OGFRL1, OSGIN1, PCLAF, PIK3R4, PLS1, PMP22, PMPCA, PNLIPRP2, PRPF18, PSMG1,
RAC2, RARB, SLC27A3, SNCA, SOS2, ST3GAL6, STEAP1B, STX1A, TATDN2, TCERG1, UBQLN2, UCP3, ULK2, VAV3, WIPI1, ZNF407, ZNF783, ZNF787, ZNF79, ZNF839, ZNHIT2, ZNHIT3, ZNHIT6, ZNRF4, ZP2,
ZPBP, ZRSR2, ZSCAN12, ZSCAN16, ZYX, ZZEF1

Down-regulated or lower (48):
- ABL1 (ABL proto-oncogene 1, non-receptor tyrosine kinase)
- ANKRA2 (ankyrin repeat family A member 2)
- AOX1 (aldehyde oxidase 1)
- ARHGAP28 (Rho GTPase activating protein 28)
- ARHGEF2 (Rho/Rac guanine nucleotide exchange factor 2)
- BNC2 (basonuclin zinc finger protein 2)
- BSPRY (B-box and SPRY domain containing)
- CACNA1C (calcium voltage-gated channel subunit alpha1 C)
- CCHCR1 (coiled-coil alpha-helical rod protein 1)
- CCND3 (cyclin D3)
- CDC45 (cell division cycle 45)
- CHMP6 (charged multivesicular body protein 6)
- CIAO3 (cytosolic iron-sulfur assembly component 3)
- COL2A1 (collagen type II alpha 1 chain)
- DNAJC24 (DnaJ heat shock protein family (Hsp40) member C24)
- DPP6 (dipeptidyl peptidase like 6)
- DTNA (dystrobrevin alpha)
- EED (embryonic ectoderm development)
- EFHC1 (EF-hand domain containing 1)
- EHD1 (EH domain containing 1)
- EIF4EBP1 (eukaryotic translation initiation factor 4E binding protein 1)
- EYA2 (EYA transcriptional coactivator and phosphatase 2)
- FNBP1 (formin binding protein 1)
- FXYD5 (FXYD domain containing ion transport regulator 5)
- GIT2 (GIT ArfGAP 2)
- HAVCR1 (hepatitis A virus cellular receptor 1)
- HLA-B (major histocompatibility complex, class I, B)
- HPRT1 (hypoxanthine phosphoribosyltransferase 1)
- ILF2 (interleukin enhancer binding factor 2)
- ITGA2B (integrin subunit alpha 2b)
- KLHL21 (kelch like family member 21)
- LAMA2 (laminin subunit alpha 2)
- MTCL1 (microtubule crosslinking factor 1)
- NOP14-AS1 (NOP14 antisense RNA 1)
- NPEPL1 (aminopeptidase like 1)
- NR4A2 (nuclear receptor subfamily 4 group A member 2)
- NREP (neuronal regeneration related protein)
- NRP1 (neuropilin 1)
- PKLR (pyruvate kinase L/R)
- POLD4 (DNA polymerase delta 4, accessory subunit)
- PPP2R5B (protein phosphatase 2 regulatory subunit B'beta)
- REEP4 (receptor accessory protein 4)
- RFX5 (regulatory factor X5)
- RNF128 (ring finger protein 128)
- RPA1 (replication protein A1)
- RREB1 (ras responsive element binding protein 1)
- SOX11 (SRY-box transcription factor 11)
- ZNF586 (zinc finger protein 586)
